CPC012 HA1E 6H-d163-0113-10.0
Homo sapiens, Enrichr library LINCS L1000 Chem Pert

Set type: genes differentially expressed after treatment with a drug or compound
Resource: https://clue.io/

Up-regulated or higher (62):
AAGAB, AAK1, AASS, ABI2, ADGRB1, AFF1, APOE, ATXN2L, BAHD1, BCAR3, BCL10, CD44, CD63, CEP104, CEP72, CTTN, CYP2R1, DGCR6L, DIAPH2-AS1, DNMT1, DNTTIP2, DPY19L2P2, DRAM1, ELOC, ENTREP3,
ERO1A, FAM234B, FBRS, FEZ2, FOXN1, FUBP1, GORASP2, GRIK1, H2BC8, HNRNPA3, IL13RA1, IL16, IL27RA, IVD, JMJD7, JUN, KCNF1, KNOP1, LEPR, LMX1B, LOC100508797, LRPAP1, MAP7D3, MEAK7, PATJ,
PPFIBP2, PPIA, RNF19A, SFRP1, TAF1D, TAF4, TMEM109, TNFRSF11B, TNFRSF25, TOX, ZNF10, ZNF821

Down-regulated or lower (40):
ADGRE5, ALDH3B1, ALOX5AP, ANKRA2, AQP4, ATP2A3, BTBD7, C19orf53, CALR, CAPN6, CDH4, CETN2, CHN2, CIZ1, CLTA, CLTCL1, CNOT6, CNPPD1, CNTFR, CRIPT, DLK2, DNAH9, DSN1, DYRK1B, EAF2,
EOGT, ERLIN1, HOMER3, HTR1D, KCTD5, OSBPL7, PIK3R3, PTPRK, PURA, RALBP1, SCARB1, SPR, SYNRG, TLR4, TNFRSF4
